# SR-57227A

Organism: Homo sapiens
Source: Enrichr library LINCS L1000 Chem Pert Consensus Sigs
Set type: genes differentially expressed after treatment with a drug or compound
Resource: https://maayanlab.cloud/sigcom-lincs/#/Download

Up-regulated or higher (245):
A2M, ACAP1, ADD3, ADH5, AFP, AGT, AHSG, AK4, AK5, AKR1C1, AKR1C2, AKR1C3, ALDH1A1, ALDH1A2, ALDH3A1, ALG8, ALOX5, ANG, ANXA11, ANXA2, ANXA6, APOA2, APOC2, ARHGDIB, ASH2L,
ASRGL1, ATP5PD, ATRAID, AZGP1, BANF1, BATF3, BEX1, BIN1, BIRC5, BPI, BTN3A1, C1RL, C1S, CAMK2N1, CAPG, CAPNS1, CARMIL1, CASP10, CCDC198, CCK, CCNA2, CCNB2, CD52, CDC42, CENPU,
CFB, CHEK2, CHI3L2, CHL1, CITED1, CKB, CLDN10, CLDN4, CLU, CNN1, COG2, COL1A2, COMMD4, COPS7A, COX15, CPVL, CST7, CTSO, CXCL12, CXCL6, CYBA, CYP1B1, DACH1, DALRD3, DEFB1,
DENND2D, DHRS2, DHRS3, DHRS7, DIPK1A, DLK1, DYNLRB1, E2F2, EFHD1, EIF3I, EIF4A3, ELP5, ENC1, ENO2, ENPP2, EPS8, FABP7, FAM171A1, FBLN5, FGFR3, FLOT1, FOXG1, FXYD2, GADD45G, GATM,
GPX2, GRIA2, GSTO1, GTF2H5, GUCY1B1, GYPC, HBD, HILPDA, HLF, HMGCS2, HNMT, HP, HSD11B1, ICA1, IDH2, IGFBP1, IKBKE, IL2RG, ITGB1BP1, ITGB3BP, JMJD6, KCNJ16, KIF14, KLF10, KRAS,
KRCC1, KRT19, KYNU, LCN2, LGALS3, LRBA, LRIF1, LTF, LY75, MAFF, MAL, MAN1A1, MAPT, MGP, MGST3, MMP7, MRPL58, MSMB, MXRA7, NHERF1, NKX3-1, NME4, NPY, NQO1, NR2F2,
NRGN, NRIP3, NRN1, NXT1, ODAM, OPHN1, OXSM, PAK1, PCSK1, PDE4B, PDZK1, PDZK1IP1, PEG3, PGAM1, PHB2, PHLDA1, PIP, PKIG, PKM, PLA2G2A, PLBD1, PLIN2, PLK1, PLPP3, PNKP,
PPM1H, PPP2R3C, PRKACB, PRKCB, PRMT1, PSMB6, PSRC1, RAB13, RAB20, RAB27A, RARRES1, RASGRP1, RBP4, RBPMS, RDH11, RHOB, RHOBTB3, RMND1, RNF167, RPA3, SELENOP, SERPINA3, SERPINF1, SIRT3, SLC15A2,
SLC17A3, SLC17A7, SLC2A3, SLC3A1, SLC44A4, SLC5A6, SLCO1B3, SMAGP, SNAP25, SORBS2, SORD, SOX9, SPAG4, SPP1, SRR, STEAP1, STX8, SYT1, TACSTD2, TARBP1, TARP, TBC1D9, TCEAL1, TESC, TF,
TFPI, TGFBR2, TLK1, TNFRSF11B, TNFSF13, TPM4, TRAF5, TRIB2, TRIM28, TSPAN12, TSPAN5, TSPAN8, UCHL1, UGDH, UGT2B28, VAV3, VCAM1, WFDC2, YWHAE, ZNF274

Down-regulated or lower (246):
C1QA, GCH1, ASPN, ACOT9, ADAR, CPA3, MN1, COL5A2, NETO2, OPN3, ENTPD4, THBS1, PHTF2, MATN2, LAMP3, ZNF532, MEIS1, STK10, NT5E, KLK10, GNG11, KDM6A, CADM1, IFI27, MFAP5,
GNA15, HCCS, CSNK1G3, MX2, ABCA1, GSPT2, RUNX3, PLXNA1, SHC1, MT2A, DOCK9, TNS3, SRGN, TRIB3, ADIRF, ELOVL4, ADCY9, KRT81, PLEKHM1, POSTN, COL16A1, TMEM164, TFF3, MT1H, PLAT,
CA4, PRDX4, IRS2, CLIC5, SLC31A2, ABCG1, FOXO1, CEACAM6, HSPA4, SFTPC, KRT6A, CD40, IGSF3, PODXL, PTGER4, SCGB2A1, JCHAIN, ARHGAP29, DSP, HSPA9, WWC3, ACKR3, OGT, PDZD2, THBD,
ADARB1, ACOT7, MAFB, CEACAM5, SLC43A3, CACNA2D2, CYP4B1, CD36, LDOC1, CD93, NOTCH1, ARHGEF4, RAB38, FABP4, STON1, MTUS1, EIF2S3, FBN2, ATP8B1, AREG, SLC16A1, ITGA3, SFRP1, ZNF586, CUL3,
IFI6, VDR, CELSR1, RIN2, PLXNA2, RAB9A, RPS6KA2, CCN1, CDKN2A, EGFL6, DAPK1, CHN1, LSM5, SIRPA, SYNM, ADAMDEC1, NPIPB3, UPP1, ST6GALNAC2, DDX3X, NR2F6, HACD2, CEACAM7, TLE4, SLC7A5,
SERPINB2, ANOS1, SLC20A1, SEMA3C, SIK1, SYNPO, MPDZ, SFTPD, CHP2, SLC9A6, SAMD9, PLS3, CCN3, EDN3, APLP2, MEST, GRK5, TFAP2C, PKP1, DYRK3, SIDT2, TCF4, CDC25B, SCGB1D2, RRAS2,
NFATC3, HPGD, TIAM1, FABP5, DEGS1, MX1, PDGFRL, COL7A1, NVL, TSPAN4, CARD10, CLTB, PTPRZ1, NXN, STT3A, DROSHA, GOLIM4, DSG3, ANKS1A, KRT6B, CDH1, MALL, KLF5, ADGRF5, BTBD3,
KRT14, PCSK5, CCN2, GPRC5A, SLC30A1, MCL1, CRABP1, LPCAT1, DUSP7, FZD6, BMP2, RAPGEF2, GREM1, DST, RGS13, DMBT1, ARMCX1, CD55, HSPA8, CD320, PTPRE, RAB11FIP1, LAMP5, TWIST1, RSAD2,
IL13RA2, AHNAK2, TPD52, SFTPB, FNBP1, FBLN1, ITGA6, ARNT2, PRSS3, NLRP2, S100A2, F2RL1, C4BPA, DLD, MICAL2, IKZF1, FUT1, ETS2, LTBP2, DAAM2, MAF, ASS1, RBM34, HSPH1, TENT4A,
LOXL2, MT1X, TLR2, AKAP9, HBEGF, PCDH17, REG1A, DTX4, CD14, MAOA, LAMB3, RFTN1, COL14A1, CD163, CHGB, GCG, AMIGO2, CD4, MT1G, LAMC2, MAP7D1
